Gene list: QRFPR knockdown 96h HA1E
Species: Homo sapiens
Database: Enrichr library L1000 Kinase and GPCR Perturbations
Set type: genes differentially expressed after knockdown, knockout, mutation or overexpression of the named gene
Resource: https://clue.io/

Up-regulated or higher (300):
ARMH3 SREK1IP1 SPAG11B PCDHB13 CXCL2 TRMU MYBL1 H2AC18 MFAP3L INSL3 RAPSN RFC4 RAC1 PTK2B ACOX1 IFNA6 HDAC6 LILRB3 VDAC2 ZNF493 SLC12A4 VASH1 CXCR4 CLCN4 FAM32A
NEU2 VASH2 NME6 KCNK15 CEP192 BST1 IQSEC3 NUP42 MRPL39 OSBP RBM34 TRPC7 ABO MCL1 ITGB1BP1 OR2H2 LRRC40 MST1L CPAP YY2 GNL3L ASCC2 ZNF160 MEOX1 CEP131
TBX1 PRKAG2 AFDN C6orf47 AIMP2 IKZF4 GCNT3 CMKLR1 CT62 TTLL5 RCAN3 PDCD1LG2 LMTK2 SS18L2 ETV5 BCL11B RPS19 PLSCR3 SIN3B IZUMO4 CEP83 RSU1 EXOSC5 TGFB1 ATP2B3
TTLL12 EP300 DAXX ADGRE3 SLC39A8 SUMO3 OPRL1 TUBGCP5 CEP104 P2RY13 IRGC PAF1 TMSB4Y NDUFA2 RCVRN HK1 AGRP ZNF839 MAPK7 RPL30 SDHAP1 DLGAP4 MRPL18 HDAC1 PTTG1IP
TLR1 DRICH1 MRPS11 MFN1 TOP3A POFUT2 IFT81 AMFR KCNN1 ARHGAP44 HTR5A KPNA6 ZBED4 PDHA1 RPL35A ACKR5 TIAL1 SLC16A3 CNTLN PIK3C3 ZXDB S100B KLHL20 DGCR5 BIN3-IT1
TUBA1B RPS20 KANK3 GFRA2 ADGRE1 PCDHB3 FSCN2 NTHL1 WNT16 LAPTM4A URB1 MRPS18C TARBP1 PCDHA5 LLGL2 ATG5 SCAP ELL2 CAPN9 GTPBP1 STX3 HS3ST3B1 CDC34 LOC100287590 ABHD11
PRKCE VPS37C PRSS53 H3C1 ZNF778 TBX6 TARS2 TOR1B SNAPC4 GDNF OPRK1 ASMTL-AS1 ZNF200 MRM3 EFCAB6 CDK20 IL7 ADRA1D UQCRQ AFF3 TRH APC2 CLCN2 CMTR1 BRCA1
BTF3 FGF21 AQP6 VPS53 SERPINB4 SLC6A11 TMEM106C EVI5 ABCG1 HAUS5 H1-6 TAOK2 GGA2 PTPRA NEURL1 PSMB7 FAM106A NPY2R SLC35E1 SYT12 GP6 PCDHGA8 GADD45G RGR RSPH6A
MPP2 CEP15 KCNC4 ACSS3 PCYT1B LOXL2 CCHCR1 ESYT1 NADK CD82 PRAMEF10 KLF10 CYP2A7P1 MPP3 IFNB1 MYL12B ADPRH NFIX SQOR GLP2R PSMB1 ID2 POLR2F NENF RASAL2
NKAIN1 TMEM238L LIPA E2F3 MZF1 SNRK CSN1S1 CREB3L1 SLC6A7 AVPR2 PAQR4 VPS13A ZNF177 SSTR1 DHDDS RPL7 CFAP410 OCEL1 TRPC3 CCNE1 ARFIP1 GEMIN7 IDUA ZNF787 HSPA9
LCOR CGGBP1 MTX2 ZNRD2 CLTCL1 ARHGAP45 EIF5A2 AKAP17A RIMS2 C2CD3 CAPZB SLC9A1 C22orf46P HGC6.3 CDA C6orf15 DHODH LOC100287483 CSNK1D CDHR2 BRIX1 HERC4 GCK MMP25 TRMT13
EFR3B CHRNA10 H2AC4 CPLX2 DNAJB4 DHX34 CIDEA F2RL2 FARP2 MAP3K13 LOC100130331 CUL9 LARP7 ZFAND5 PAQR3 EPHA2 PSG7 TFDP1 ANAPC2 ENTREP2 GARS1 MCF2 KCNC2 KLHL26 TM4SF4

Down-regulated or lower (300):
ACRV1, ADAM19, ADCY1, ADCY10, AGBL5, AHSP, AKIRIN2-AS1, ANGEL2, ANGPTL8, ANK1, ANO1, AP2A2, APH1A, ARAP1, ARHGAP1, ASB4, ASCL2, ASPM, ATG7, ATP11B, ATP1B1, ATP5MC2, ATXN7L1, B3GALT5, BARX2,
BAZ2A, BID, BIRC5, BUB1, C1orf35, CACNG4, CAMKMT, CAMKV, CAMSAP1, CAPN10, CCAR2, CCDC28A, CCL16, CCZ1, CDC25C, CDON, CDR1, CHD4, CHRDL1, CHRNB3, COQ3, CORT, CPN1, CRCP, CSDE1,
CSTF2T, CT55, CTAGE1, CYLC2, CYP24A1, CYP4A11, DISC1, DNAJA3, DNASE2B, DNM1, DNPEP, DRD3, DTX2P1-UPK3BP1-PMS2P11, DUS2, EDEM1, EEF2KMT, EHMT2, ELOVL2, EPHA7, EPYC, ERAP1, ERVMER34-1, ETV1, EYA3, FAM20B,
FANCA, FCAR, FGF3, FKBP2, FKBP4, FLJ11710, FLOT1, FMNL1, FRK, FSHR, GABRQ, GFRA3, GGA1, GJB5, GLYAT, GNAT3, GNRH2, GOLIM4, GPR173, GPR85, GRK2, GSTT4, GTF3C4, GTSE1, HCFC1R1,
HCRT, HGH1, HNRNPA0, HOXD13, HOXD9, HS3ST2, HS6ST1, HSD17B4, HYI, IDE, IFT122, IL10, INO80B, INTS15, JPT2, KANK1, KAT5, KAT8, KCMF1, KCNA2, KCNF1, KCNH2, KDM5B, KIAA0513, KIAA1549L,
KIR3DX1, KLF1, KLF15, KLHDC10, KRT24, KRTAP5-9, LARP1, LEPROT, LIMS1, LINC00474, LOC100127886, LOC282997, LPAR4, LRP1, LRP5, LRRC75B, LRRC8D, LYZL6, MAP3K20, MAP4K3, MARCHF6, MCM3AP-AS1, METTL4, MLANA, MLL4,
MMP14, MMS19, MNT, MPP1, MRPL48, MSH4, MTM1, MUC1, MYO5A, NAGLU, NCBP2, NCR1, NDUFAF5, NGDN, NIN, NNAT, NSUN7, NUDT3, NUDT7, OBSCN, OPRM1, OSGIN2, PABPN1, PADI1, PAH,
PAK2, PAPOLB, PARD6B, PART1, PAX9, PCDHGB6, PCNP, PDE12, PDE6A, PDS5B, PFDN1, PHF1, PHF20L1, PHLDB1, PI4K2A, PIGZ, PIK3CB, PIK3R5, PLEKHM2, POPDC2, PPARA, PPFIA1, PPP1R26, PRODH2, PSKH1,
PSMD5, PTH2R, PTPN14, PTPN6, PTPRJ, R3HDM1, RAB3GAP2, RARB, RASSF9, RCE1, RGS5, RHOT2, RNF32, RPL3, RPL7A, RPS29, RPS3A, RRN3P1, RTCB, RTL8C, RTN4, S100G, S1PR4, SAA3P, SATB1,
SCCPDH, SEC14L4, SEC24B, SEL1L, SEMA3D, SEMA3F, SH3GL3, SH3YL1, SIGLEC15, SIRT6, SLC25A11, SLC26A6, SLC30A5, SLC34A1, SLC39A4, SLC4A2, SLC52A2, SLC5A2, SMIM2, SMO, SNTB2, SNX15, SOX30, SPEG, SPICE1,
STAMBPL1, STARD8, SUOX, SUPT20H, TAFAZZIN, TAS2R7, TBC1D22A, TCL6, TCP11, TERF2IP, TGFBI, THAP12, THRB, TIE1, TIMM8A, TINF2, TMEM186, TMEM39A, TNFRSF12A, TOLLIP, TOM1L1, TOP3B, TPMT, TRAP1, TRAPPC12,
TRAPPC9, TRIL, TRIM32, TSBP1, TULP4, UBE4B, UBXN2B, UGDH, UPB1, USH2A, VPS33B, WNT10B, WSCD2, XCR1, XPNPEP3, YJU2, YKT6, ZBTB7C, ZNF135, ZNF16, ZNF22, ZNF24, ZNF385D, ZNF780B, ZSWIM1
